Organism: Homo sapiens
Source: Enrichr library LINCS L1000 Chem Pert
Set type: genes differentially expressed after treatment with a drug or compound
Resource: https://clue.io/

Up-regulated or higher (26):
RRP8 JUN CD40 AFF1 TBC1D31 ABCE1 NRTN ATP11B GRID2 CDC14A STX1A ST8SIA3 ITGB3 ERLIN1 ZNF148 CAPN10 CDC25B NRSN2 PMPCA SNCA ACO2 RBM15B ZZEF1 CEP72 ADH5
EIF3M

Down-regulated or lower (17):
- DTNA (dystrobrevin alpha)
- GP2 (glycoprotein 2)
- HAVCR1 (hepatitis A virus cellular receptor 1)
- AKIRIN2-AS1
- CNOT4 (CCR4-NOT transcription complex subunit 4)
- HTR2C (5-hydroxytryptamine receptor 2C)
- WASHC3 (WASH complex subunit 3)
- DUSP3 (dual specificity phosphatase 3)
- DYNLL1 (dynein light chain LC8-type 1)
- AKR1A1 (aldo-keto reductase family 1 member A1)
- HTR3A (5-hydroxytryptamine receptor 3A)
- BCAR3 (BCAR3 adaptor protein, NSP family member)
- P4HA2 (prolyl 4-hydroxylase subunit alpha 2)
- BAHCC1 (BAH domain and coiled-coil containing 1)
- NOP14-AS1 (NOP14 antisense RNA 1)
- PLEKHH3 (pleckstrin homology, MyTH4 and FERM domain containing H3)
- TARBP1 (tRNA guanosine 2 -O-methyltransferase TARBP1)

Gene set: CPC009 VCAP 24H-BRD-K11757396-10.0
